Organism: Homo sapiens
Source: Harmonizome dataset GEO Signatures of Differentially Expressed Genes for Viral Infections
Set type: virus perturbation
Association: gene-virus associations by differential expression of gene following viral infection
Measurement: gene expression by microarray

Increased expression (300):
OCIAD2, SPRR1A, ZNF154, IFIT5, C2, PMP2, SECISBP2, FOXD4, SLC26A3, FUNDC2, LINC00467, HEXIM1, LOC100133131, GFRA4, ALDH3B2, TXNL4A, LOC158960, SLC39A11, PF4, IFIT1, C4BPB, ACSM5, LOC646719, KCNK7, SCGN,
SLC14A2, HOXA7, BATF2, LYSET, LOC729887, NEXN, AVIL, POLR2A, EDDM3A, PRLHR, SPTLC1, IFIT2, HSCB, ZC3H12D, SPAG6, H3-3A, RPF1, RSAD2, SACK1E, KRTDAP, LOC728485, GNG8, CXCL11, ITGB1BP2, KIN,
FAP, C22orf39, CCL4, ST7-AS1, HGF, LOC100507165, SNX2, HSPE1, KCNA2, RTP4, STAR, RPL12, MX2, MUC3A, MYO1G, CETN2, FBXO17, ODAM, CRYBB2, GBP4, TENT5A, IFI27, PHYHD1, CBX3P2, VEGFD,
THAP2, OSM, UCHL3, C6orf52, XAF1, CREB3L1, CRABP1, DUSP8, ABCC9, ATF3, KLRC2, HIF3A, LSM3, TRIM22, SMR3A, CD22, RASGRP3, SAP18, SNHG10, AGER, BTF3P11, DRC8, KRTAP2-3, SPACA1, MAGOHB,
NMRK1, ZNF397, MUCL3, ADAMTSL4, IL13, AWAT1, RDH14, CCL5, NEDD4L, MAP2K6, CPS1-IT1, CCR1, FAM153B, ERP44, INSRR, SEM1, TACR3, RNF207, IFI6, MGST3, LOC643406, LINC00626, ZNF99, RGS4, ATCAY,
DNAI4, C2CD4C, IFIT3, TAT, FAM204A, CFAP53, SDR9C7, LOC100505851, SPACA9, FRZB, DLEU2, ACYP2, EFCAB11, GCA, UBE2F, SNAI1, INMT, TTC28, IRX4, HYPK, PYGM, BTG3, ZMYND15, SERTAD4BP, LINC00667,
ACTA1, TCAP, CREB3L2, TBCE, HLA-DRA, SNCB, MIR7-3HG, ICOSLG, HDDC2, EPSTI1, CT47A11, PMAIP1, ARPC4-TTLL3, VCF2, KRT13, TMPRSS11B, SPRR2E, CXCR4, CCDC71L, ZC3HAV1, KRT34, RPGRIP1, CAHM, LZIC, SPEN-AS1,
SLC15A1, CXCL9, BEST3, ISG15, CXCL10, C1orf162, BST2, CRTAM, IKZF1, COL11A2, LOC100287015, PFKFB2, PNISR, SDK2, CALML3, RFPL2, LAG3, FGF20, IRF7, WASHC3, TDRD7, DNAJC27, B2M, EID2B, LOC100505771,
FAM120AOS, NEURL3, FAM177A1, DOCK9-DT, KRTAP4-1, ATP6V1G2, SAMD9, DNAH12, ADAM30, OASL, PPP6R1, ZSCAN30, SLC22A23, IL17F, MYADML, PTS, USP30-AS1, EGF, TMEM140, ZFR2, PFN4, TMPRSS11D, OGG1, CFAP68, HSPA14,
SYNE4, SLC17A8, ENC1, C11orf71, USP41P, CASP5, ESD, TMSB15A, PXMP2, COL4A6, MSX2P1, PLGLB1, CH25H, DTWD1, RPL29P2, RNF183, DRC11, FLYWCH2, RAB33A, BCCIP, MYL3, WNK3, FAM90A1, SERINC4, TCIM,
TPD52, HNRNPD, ADAP2, MRPL33, NSA2, SHISA2, CHMP2B, PHF12, PRDM7, MSH4, SAG, KRT35, OAS2, NEK8, INHBB, DOK3, PLAC4, VNN2, HMCN2, LDHC, COL4A1, KRTAP3-3, TRIM46, PPM1K, SLC5A2,
RNF122, PRPH, DYNLRB2, DUT, WFDC10B, HORMAD1, SERPINE3, OCLM, TMEM132D-AS1, IFITM1, OR52K3P, SNUPN, NDUFB6, GCSHP3, HCLS1, AOC3, TCEAL1, DNAJC3-DT, MT1E, ZNF468, RPS2P45, AP1S2, CCR7, APOA5, POU5F1

Decreased expression (300):
RABGAP1L, LRRC58, KCP, PRMT7, PNMA2, COQ8B, URGCP, CEP85L, NCS1, GMEB2, ATXN7L1, RAD9A, POFUT3, CES2, GLRX5, KLF7, CASP2, VANGL1, THAP4, RGS14, MST1P2, OSBPL8, TOM1, EIF2AK1, LCAT,
URM1, ATF4, RMC1, SLC5A6, SH3PXD2A, LIF, RPL10, MTMR14, LINC00649, HUWE1, NSD2, GOSR2, RIMKLB, NOP14, CAPN12, FCSK, HNRNPL, FBXL18, CACNA2D3, LRRK1, KIF12, BTBD9, MET, NMNAT3, ARHGAP32,
SGSM3, MCM10, POGK, CAMSAP3, MAST3, COL6A2, UBE3D, ZNF507, ZFY, LY6G5B, FBXL4, ZNF219, ATAD1, GIT1, SPATA12, LRRC31, FAM86B3P, LOC283278, KCNK6, SEC24C, MED29, SLC39A14, FHIP2A, MAP3K12, KCTD13,
IGF1R, FKBPL, SORBS2, GSK3B, GASK1A, ZHX3, CLASP2, SLC38A10, NDE1, KLHL21, PRR22, DDX28, RTL10, SNX33, PGP, DDR1, PLD1, CTDSPL, NPFFR2, REXO1, SLC9A8, WDR31, ZNF45, GOLGA2, PIP4P1,
FAM225A, TUBB2A, LY6K, CKAP5, LMO7, COQ9, ZKSCAN3, ZNF586, GALNT13, SEMA4G, JAK1, UPF3B, ABHD15, HECTD1, WAC, ESPL1, GFI1, IMMT, TTC27, CD44, NRP2, KIF3B, UAP1L1, GRAMD1A, C2CD3,
PALM2AKAP2, FLJ13744, SLC24A1, EPG5, MAPK1IP1L, LOC100506014, EOLA2, CLSTN2, TRIM41, IQCC, DENND2A, CAMSAP1, UVRAG, SLC37A2, RETREG2, SLC6A6, CXorf38, OSBPL6, INTS4, TET1, RPS6KC1, FMO3, GLIS3, TLCD1, HECTD4,
ANKRD13B, ARPP19, ARRB1, NDRG4, PCLO, TMEM101, TMEM81, GTSE1, ZNF276, RAB40AL, CDC25B, RASGEF1A, GTPBP2, FGF12, XBP1, KLC1, GDF10, GPR143, SIK2, PURA, LINC00659, THRA, MASTL, TAPT1, CRTAP,
ZFR, BAP1, SLC2A13, CAD, ANAPC1, PPP2R5B, MRM1, BDKRB1, RHOB, ZC3H10, ANKMY1, BNC2, TMEM117, TPCN2, SPAG11B, WNT5B, SMAD6, RBM19, MPP7, CEP72, CNOT4, FRMPD4, SYT16, BIRC5, NUP210,
HYAL1, NUP43, CLPX, RERE, SIRAL2, CUX1, PPIP5K1, C2CD2, EIF2B2, BORCS6, CEP152, PLXND1, GRB2, CTSW, CREB3, DNAJC17, SMARCA4, PLXNA1, SUFU, RANGAP1, HROB, CCND2, P4HTM, PHF3, LRCH3,
MARCHF6, SH3TC2, KIF16B, NOP16, SPAG9, FKBP9, ADRA1B, RAB2B, CLK2, GAB2, YWHAH-AS1, THAP7, COG8, DIP2C, CC2D1B, KLHL8, RPS2P32, APBB1IP, SYNJ2BP, MUC19, ST3GAL2, MARK1, NOXA1, RPH3AL, LYPD3,
ROBO1, CAPN6, PTPRF, RPUSD4, LOC642852, BLTP3A, AHCYL1, ZSCAN16, ZSCAN18, TLK1, FEM1B, TANC2, U2AF1L4, SPATA2, ABCF1, TRAF3IP3, SPECC1, ZNF469, KIF1B, SEPTIN5, BRF2, SORBS1, HDLBP, TCEA3, ESYT1,
ALKBH5, SSH3, PLXNC1, ARHGEF1, ZNF564, DAPK1, KIDINS220, UBE2G1, BCL2L13, ZNF619, MSANTD4, PHAX, CHPF2, XPNPEP1, GNG4, SUPT6H, SEMA3F, TKFC, FKBP5, MIB1, ZNF75D, CARD10, ESCO1, SNRNP200, BRD4

Set: A-CA-04-2009(H1N1)_12Hour_None_GSE40844
Study: GSE40844
Link: http://www.ncbi.nlm.nih.gov/geo/query/acc.cgi?acc=GSE40844
